CRCGN008_HEPG2_24H:H08
Homo sapiens, Harmonizome dataset Carcinogenome Chemical Perturbation Carcinogenicity Signatures

tiabendazole 20.1 um perturbation at 24 h in HEPG2 (Carcinogenome)

Set type: small molecule perturbation
Association: gene-small molecule perturbation associations by differential expression of gene following small molecule perturbation
Measurement: gene expression by L1000 assay

Increased expression (89):
ABHD6, UBQLN2, INPP4B, NR1H2, SUV39H1, PLS1, MCOLN1, ATP11B, PRR15L, STK10, E2F2, MSRA, PEX11A, P4HTM, AGL, SSBP2, MCM3, FPGS, SYNE2, NOTCH1, CLIP2, DCUN1D4, STIMATE, CHMP6, ADO,
CEBPD, PLSCR1, JADE2, EXOC3, SLC37A4, DYSF, CDC45, EPHA3, NKX2-2, NAPSA, KLHL9, METRN, CCNA1, MAP7, ARMCX5, SHMT1, GTF2H4, MTMR14, TSPYL4, OGDH, MSN, SHB, CYCS, IGLL1, TM2D3,
GATM, MCM9, SAP30BP, ACSM2A, SLC16A2, PNPLA6, TMEM115, RIN3, ARHGAP10, RTL8A, THNSL2, HAAO, SASH1, CASKIN2, TAF9B, RLN2, OCRL, BEX4, GMPPB, USP6NL, CRTAP, SALL2, UQCRB, ITPRID2, AXIN1,
DDA1, NPY1R, APOD, INSM1, CREB1, SCRN1, REXO4, RAB3A, NR2F2, STARD13, CALCB, SPG11, RPL36A, HOOK1

Decreased expression (78):
IARS2 KHDC4 DNAJA3 ZNF586 PPP2R3C STAMBP DHRS7 PCNA CCNB1 ARID5B TARBP1 RPN1 FASTKD5 HSPB1 MMP24-AS1-EDEM2 PLEKHJ1 SMYD2 TMEM109 AURKB NEK7 HSPA8 RAPGEF6 RNFT1-DT PTGES RBBP7
GNG11 SOD1 ADAMTS5 LOC124907837 FOS PRCC SULT1A2 KLHL3 LAIR2 RGS2 GNAS CD53 ZNF26 ITGB1BP1 GRID1 CACNB3 WDR26 TMEM50A PTPN4 ZNF154 CATSPER2 LTN1 LAX1 ENAH PRKD3
PARK7 OFD1 FASTKD1 TRMT61B CD163L1 PLA2G15 TSNAX EIF2B1 LIMS1 HMBOX1 LHX1 TSPAN7 SEMA3G LSM6 CRYZL1 PNRC2 ATRAID PTX3 CD46 COPG1 RANBP9 AK5 ANKMY2 ZNF281 TSHZ2
STT3A MARCHF5 ZRSR2
